Organism: Homo sapiens
Source: Enrichr library LINCS L1000 Chem Pert
Set type: genes differentially expressed after treatment with a drug or compound
Resource: https://clue.io/

Up-regulated or higher (94):
ABI2, ABR, ADH5, APEH, APMAP, APOE, ASRGL1, BZW1, C5, CAB39, CALHM2, CAPG, CBFA2T2, CCHCR1, CD44, CDC14A, CDC14B, CDK16, CNOT6, COPS7B, COPS8, CPA2, DCPH1, DDX19A, DLGAP4,
DNAJC6, DSG2, DTNA, DYRK2, EAF2, EI24, ENDOU, ENPP1, FAH, H2BC8, HAVCR1, HLA-DQB1, HLA-DRA, HSPA1L, HTR3A, HUNK, HUS1, IFNGR1, IFT122, IGFBP1, IGFBP2, IL12A, IL13RA1, IL6ST, INPP5D,
IQCH, ITCH, ITSN2, JMJD7, KCNA2, KCND3, KCNH6, KCTD7, KIF18A, KIR3DL1, KRT15, LDAH, LIMCH1, LMAN2L, MACO1, MBD3, NAV2, NAXD, NOTCH1, NPAS2, NPM1, NPM3, NRG1, OGDH, ORC1,
PDIA6, PHC1, PPFIBP2, PPIA, PPP1R7, PPP2R5A, PPP6R1, PTGDR, RAB11FIP2, RAD50, TADA3, TAF1D, TBC1D1, TCP10L3, TMEM230, TUBB3, TUBB4B, UCP3, ZKSCAN5

Down-regulated or lower (82):
- ADGRB3 (adhesion G protein-coupled receptor B3)
- ADRB3 (adrenoceptor beta 3)
- AKIRIN2-AS1
- AKR1A1 (aldo-keto reductase family 1 member A1)
- AKR7A2 (aldo-keto reductase family 7 member A2)
- AKT3 (AKT serine/threonine kinase 3)
- AP3S2 (adaptor related protein complex 3 subunit sigma 2)
- ARL3 (ARF like GTPase 3)
- ARMC9 (armadillo repeat containing 9)
- ARMCX6 (armadillo repeat containing X-linked 6)
- ARPP19 (cAMP regulated phosphoprotein 19)
- ATXN7L1 (ataxin 7 like 1)
- AURKA (aurora kinase A)
- BABAM2 (BRISC and BRCA1 A complex member 2)
- BAD (BCL2 associated agonist of cell death)
- BCL11A (BCL11 transcription factor A)
- BLK (BLK proto-oncogene, Src family tyrosine kinase)
- BLOC1S1 (biogenesis of lysosomal organelles complex 1 subunit 1)
- BLVRA (biliverdin reductase A)
- BTF3 (basic transcription factor 3)
- BYSL (bystin like)
- CAMSAP1 (calmodulin regulated spectrin associated protein 1)
- CAPN6 (calpain 6)
- CCNL2 (cyclin L2)
- CD6 (CD6 molecule)
- CD69 (CD69 molecule)
- CD84 (CD84 molecule)
- CDC42SE1 (CDC42 small effector 1)
- CEACAM5 (CEA cell adhesion molecule 5)
- CEP97 (centrosomal protein 97)
- CHRD (chordin)
- CLDN7 (claudin 7)
- CNOT8 (CCR4-NOT transcription complex subunit 8)
- CPNE6 (copine 6)
- CYP3A43 (cytochrome P450 family 3 subfamily A member 43)
- DDX17 (DEAD-box helicase 17)
- DHX38 (DEAH-box helicase 38)
- DKK3 (dickkopf Wnt signaling pathway inhibitor 3)
- DNAH3 (dynein axonemal heavy chain 3)
- DOT1L (DOT1 like histone lysine methyltransferase)
- DZIP1 (DAZ interacting zinc finger protein 1)
- EBP (EBP cholestenol delta-isomerase)
- EEF1D (eukaryotic translation elongation factor 1 delta)
- EPHB1 (EPH receptor B1)
- FAM50A (family with sequence similarity 50 member A)
- FASTKD2 (FASTK mitochondrial RNA regulator 2)
- FDPS (farnesyl diphosphate synthase)
- FOXG1 (forkhead box G1)
- FOXM1 (forkhead box M1)
- GAA (alpha glucosidase)
- GABRP (gamma-aminobutyric acid type A receptor subunit pi)
- GATA3 (GATA binding protein 3)
- GLRX (glutaredoxin)
- GLUD2 (glutamate dehydrogenase 2)
- GNG11 (G protein subunit gamma 11)
- GNPDA1 (glucosamine-6-phosphate deaminase 1)
- GUCY1B2 (guanylate cyclase 1 soluble subunit beta 2 (pseudogene))
- GUF1 (GTP binding elongation factor GUF1)
- GYG2 (glycogenin 2)
- GZMB (granzyme B)
- HLA-DRA (major histocompatibility complex, class II, DR alpha)
- IFNA2 (interferon alpha 2)
- ILK (integrin linked kinase)
- NALF2 (NALCN channel auxiliary factor 2)
- NR3C1 (nuclear receptor subfamily 3 group C member 1)
- OXSM (3-oxoacyl-ACP synthase, mitochondrial)
- PCM1 (pericentriolar material 1)
- PGM1 (phosphoglucomutase 1)
- PIK3R3 (phosphoinositide-3-kinase regulatory subunit 3)
- POP4 (POP4 ribonuclease P/MRP subunit)
- PTK2B (protein tyrosine kinase 2 beta)
- PYCR1 (pyrroline-5-carboxylate reductase 1)
- RAB27A (RAB27A, member RAS oncogene family)
- RACK1 (receptor for activated C kinase 1)
- RFX5 (regulatory factor X5)
- SH3BP5 (SH3 domain binding protein 5)
- TMEM258 (transmembrane protein 258)
- TSPAN3 (tetraspanin 3)
- ZNF783 (zinc finger protein 783)
- ZNF79 (zinc finger protein 79)
- ZNHIT2 (zinc finger HIT-type containing 2)
- ZNHIT6 (zinc finger HIT-type containing 6)

Gene list: CPC006 SKMEL28 6H-tg101348-11.1
